# 90 Minutes Irradiation Nfkbia GSE158743 2

Organism: Homo sapiens
Source: Enrichr library RNAseq Automatic GEO Signatures Human
Set type: genes differentially expressed between conditions of a GEO RNA-seq study

Up-regulated or higher (250):
AADAC, ABCA12, ABCC9, AC004231.7, ACER2, ACHE, ACP7, ACTA2, ACTBL2, ADAM28, ADCY8, ADGRF5, ADGRL4, ADPRHL1, ADTRP, AKR1B10, ANKRD18B, ANKRD30B, ANKRD42, ANOS1, ANTXR2, ANXA4, APLP1, AQP7, ARC,
ARHGAP30, ARL14, ARRDC4, ATP6AP1L, ATP8B4, B3GNT5, B4GALT6, BCL2A1, BCL2L1, BIRC3, BLZF1, BMP2, BTG2, BTG4, C1S, CACNA2D4, CCDC148, CCDC178, CCDC60, CCND1, CD163L1, CD82, CDH10, CDKN1A, CEACAM1,
CES2, CFH, CH17-472G23.4, CHI3L1, CHPF, CLCA2, CMBL, COL17A1, COL19A1, COL6A5, CPLX2, CSF1, CTSA, CTSB, CXCL8, CYFIP2, CYGB, CYP1A1, DCDC2C, DCLK1, DGKA, DGKI, DMBT1, DNAI3, DPF3,
DRAXIN, DSP, DTX4, DYRK3, EBI3, EFNB1, EFR3B, ELAPOR1, EML2, EPHB1, EPS8L2, ESM1, ETV7, F8, FAM135B, FAP, FAS, FCRLB, FGGY, FHOD3, FLG, GABRA1, GADD45A, GBP2, GDF15,
GEM, GFPT2, GFRA1, GGT1, GNG4, GPNMB, GPR65, GREB1, GRHL3, GRIP2, GRN, HAVCR2, HEPHL1, HSD3BP5, IL1A, IL24, INKA2, INPP5D, ITGA1, ITGAX, ITIH5, KANK3, KATNBL1, KCNK3, KCNQ3,
KCTD4, KLHDC7A, KLHL21, KRT15, KRT79, LCE1B, LCE1C, LIMA1, LPXN, LRATD1, MAN2B1, MAOA, MARCO, MDM2, MELTF, METTL8, MIMS2, MMP12, MPP4, MXD1, MYCT1, MYH15, NADSYN1, NBEAP1, NCKAP5,
NECTIN4, NEFL, NIPAL4, NLRP3, NR1I2, NRG1, NTNG1, NTRK2, OPCML, OR51B5, PADI4, PAG1, PAPLN, PDCD1LG2, PDE4D, PDE4DIP, PI3, PKIA, PLCH2, PLEK, PLK2, PLK3, PLXNB3, PNLIPRP3, PNP,
PRKAB2, PSG4, PSG5, PSG9, PSTPIP2, PTP4A1, PTPN22, PTPRN, PTPRU, PYY2, RAB27B, RARB, RGS5, RIGI, RIN1, RND3, RP11-241F15.1, RP11-360D2.1, RP11-381O7.3, RP11-443P15.2, RP11-467J12.4, RP11-611O2.3, RPL13AP20, RPL23AP82, RPLP0P2,
RTN1, SAT1, SCN2A, SCN4B, SERPINE1, SIAE, SLAMF7, SLC12A8, SLC28A3, SNX18P26, SNX18P3, SP140, SPAG17, SPATA12, SPOCD1, SPP1, SRPX2, STOM, STRIP2, STX1A, SUGCT, SULT1C2, SVEP1, SYP, SYTL2,
SYTL3, TBC1D2, TCN1, TCTN1, TENT5A, TFEC, TGM2, THSD4, TIGAR, TLL2, TMEM229B, TNFSF4, TP53INP1, TRAF1, TREM1, TRIML2, TRNP1, TSGA10, TSPAN1, TXNIP, VGF, VNN1, ZMAT3, ZNF485, ZNF697

Down-regulated or lower (250):
KRT80, NR4A1, PHF2P2, RASSF4, TNFRSF13C, CDKN1B, NET1, DEPDC1B, CDC20, COL3A1, TNNT1, DYSF, PLK4, BMF, COL5A2, GPC4, F13A1, MYL4, TLE2, KIRREL3, TGFB3, NSD2, TRIB2, PRC1, ANXA3,
MMP9, RAB11FIP4, RARG, FBXO5, ACTL6A, OLFML2B, RTN4R, SAMD11, DCBLD1, TRABD2B, DAAM2, SMOC1, SCX, CCBE1, FZD2, TOP2A, KIF23, ZXDA, WNT11, SAPCD2, CCDC69, RHBDL3, PDGFRA, PPP2R5D, KIF22,
ERCC6L, RTKN2, FADS2, SCEL, NES, CNN2, GTSE1, ITPK1, C1orf198, EFEMP1, NASP, DHCR7, NCAPD2, SCARA3, NCAPH, SLC7A10, TTYH1, ESPL1, SPAG5, RARRES2, FXYD6, KIF11, WFS1, GALNT16, CDCA8,
BUB1, ATOH8, MN1, SACK1D, DEPDC1, CTDSP1, KCNH3, PDGFRB, JAKMIP2, SESTD1, NUCKS1, PDGFB, SLC2A12, COL8A1, SHISA2, HR, CEP70, PHF19, GLI1, JPH3, SPDL1, SEMA6B, RHOBTB1, E2F2, MED16,
PLAC8, KIF4A, CDCA2, PLK1, SLC22A23, PXMP2, TPM1, ZWINT, LRIG3, BUB1B, FKBP5, NUSAP1, ZXDB, THRA, MYBL2, MEIS1, LBR, TAF5, PLCXD1, ZNF395, BORA, HNRNPD, HMGB1, KIFC1, RNF43,
TIAM2, SSRP1, CIB2, CDKN2C, OLFML3, DRD1, CALM3, CNTRL, LMNB1, STEAP3, JADE1, DENND2A, SGO2, ASIC1, ANP32E, CHAF1A, ACSL3, RASA4, CDC25B, FNTB, C2CD4C, CENPO, MAP3K4, VWA5B2, RACGAP1,
KIF18B, HMGB3, POLA1, CCDC62, TRIL, TMPO, FAM111B, AMPH, CCNA2, AMOT, CXXC5, CENPI, CCNF, KIF20A, SDC2, HAPLN1, SREBF1, PIM1, TPX2, SOCS3, SMC4, SHOC1, LOXL4, SUV39H1, SERTAD4,
NCAPG2, RAD54L, H1-10, HMGB2, TMEM39B, TMEM200C, OSBPL10, ATG9A, DLGAP5, CSDC2, CXCL14, HPS4, ACTG1, IGFL4, MELK, CCL24, SIX5, MISP, SPC25, ATAD2, LMCD1, TMEM184A, SEMA3E, LPL, C21orf58,
LDLRAD4, LMNB2, ALPP, GPSM2, ACTB, PAQR4, SMC2, AURKB, OLFML2A, NEK2, HJURP, VAT1L, CGN, CDCA7L, ADGRG1, TNNC1, ARHGAP11A, PKN3, STAC, PALM, UHRF1, STARD8, TTK, CDK14, PTP4A3,
CD200, PLCE1, NUAK1, POLE2, ARL6IP6, USP1, MCM5, DPYSL3, SCD, LBH, PRICKLE1, PCIF1, DARS2, EZH2, CD180, CENPA, RAD21, TLCD4, LOXL1, ARHGEF39, ZGRF1, MATN3, KIF15, CDCA3, TMEM37

Study: GSE158743
